Organism: Homo sapiens
Source: Harmonizome dataset LINCS L1000 CMAP CRISPR Knockout Consensus Signatures
Set type: gene perturbation
Association: gene-gene associations by differential expression of gene A following perturbation of gene B
Measurement: gene expression by L1000 assay

Increased expression (249):
FGFR3, CSTA, SELENOP, IGFBP2, AQP3, WFDC2, COPS7A, ENO2, HBB, NRN1, DLK1, GLUL, MAGEA3, PRAME, PTCH1, CTSH, NUSAP1, LANCL1, GANAB, TAF9B, SELENBP1, ENPP2, SCAMP1, TGM2, PRKCB,
ITGA6, OLFM1, MSX1, TSPAN13, BCL11B, PHB2, CCNA2, CHKB, FCGBP, COL4A5, RNF167, CYP2B6, PBX1, LAMP3, GZMA, STAT5B, SLC39A8, SUB1, MAP2K6, SELL, LTF, PTPRZ1, TNFSF10, IQGAP2, SERPINB3,
C1orf115, WWOX, EPAS1, MAGEA12, ANG, ID4, PLTP, GNAQ, SLC22A4, FBXO11, CPVL, RAD23B, CLCA2, MMP12, TSPAN6, DRC9, GALNT12, NHS, PRF1, PLCB1, PRDX2, CARMIL1, A2M, RBMX, WNT5A,
TACSTD2, DLGAP5, BCHE, CAMK2N1, MRTFB, SRSF1, FUCA1, ARHGEF3, SNX10, KRT6A, SORD, DHRS11, GSTA1, ACP6, SCGB1A1, TRMT5, SDC2, IFITM1, LEF1, IMPA2, CHN2, TARBP1, DAZAP2, CETN2, LPAR6,
ALDH1A2, CHN1, HCP5, KIF20A, CPS1, TUBB2A, SOSTDC1, RNF130, CST3, EDNRB, RBM3, NPL, COL18A1, HP, BTN3A2, NUCKS1, MECOM, FCER1A, GIMAP5, TLK1, ATXN1, RASGRP1, SPARCL1, RAB20, CPOX,
NMU, MPZL2, SIAH2, PITPNC1, EXPH5, TBC1D4, CCL14, TIA1, KRT13, LCP2, NDN, FCN1, FOXG1, GET1, CSRP3, PRC1, PRUNE1, PI3, PGM1, C1RL, EHF, RESF1, GCK, LMO2, LEPR,
OLFM4, IGFBP5, MCM9, IL27RA, FXYD3, PSMD10, MPPED2, ATP1A1, ATG5, ZNF226, ST6GAL1, SERPINA1, FGF13, SPC25, RHOA, GPR37, ARG1, CUL4B, CDS1, BCL11A, STAT3, NELL2, TBC1D31, DHTKD1, EXOC5,
ST13, IFT52, SRD5A1, OIP5, LDB2, DDHD2, AGA, RPS6KA5, UQCR10, ELP1, EIF2AK2, HSDL2, IL7, CLMN, PDK1, ITGB3BP, CD302, S100A9, PTBP3, NCOA1, MAPK14, NRGN, ASF1A, TMX1, ENC1,
GLI2, SERPINB4, C1QA, DMBT1, ADH1C, IDH2, RBL2, COL21A1, SCNN1A, PPP2R5C, PIP4K2B, CALML4, IGSF6, GRIA2, FOXF1, EFHC2, ITPR1, LRBA, PPP1R11, CAPZB, TXNL4B, SORL1, SLC6A8, HSD17B6, RRM2,
POLE2, XK, CLCA1, TTK, MNDA, TOX3, SHTN1, SPRR1B, EPCAM, IL2RB, TFPI, C1QB, AMD1, NIPSNAP1, THYN1, CEBPA, CHCHD7, GDI2, SLC25A11, CHST1, CYP2A6, EIF4B, ARB2A, FABP7

Decreased expression (249):
CHAC1 HSPA1A ECM1 SLC38A1 TIMM22 MMP1 TFPI2 PLAAT3 SFRP4 AMIGO2 TM4SF1 CRYAB THBS2 DKK1 AMOTL2 INHBA ASS1 IPO13 LRRC15 POSTN CCN2 IER5 SCGB2A2 APOD GADD45A
CILP SGCE MICAL2 G0S2 STC2 FN1 SPINK1 TUBB6 VEGFC KRT7 BMP2 THBS4 TNFRSF10B ADO SULF1 UCHL1 SUPV3L1 CDKN1A PHLDA2 ATF3 AREG ENPP1 COMP SCG5 TNNT1
EEF1A2 DYNLL1 TM4SF4 SMAD3 MIR22HG PTPRE CTSD PDGFRA RFTN1 ARHGAP29 SLC20A1 HSPB8 ZNF160 NOTCH1 HTRA1 TSPO TFF2 SQSTM1 NOTCH2NLA HSPA6 EPHA2 AKR1B1 RGS4 SPOCK1 TOB1
PTN SAMD4A IGFBP6 RABGGTB GATA6 VTCN1 SWAP70 COL10A1 CKM CEL ANXA1 RPS27L ATP8B1 PLAU PXDN ARMCX1 SRPX IFI6 SERPINE1 EHD1 ASNS PLIN1 BTF3P11 NRG1 CTBP2
NXN LPIN1 FABP4 UPP1 PEG10 RPS4Y1 PELI1 THBS1 ATP1A2 CTSL SIGLEC15 DDIT3 BASP1 CHI3L1 HDAC9 SEMA5A RRAGC CHIC2 PTK2B RHBDF1 COL9A2 GULP1 TNFRSF12A HBEGF SNAI2
ANKRD11 MOK ZBTB20 FBXW12 FTH1 GJA1 NT5E ADIRF PPIF LDOC1 MME BICC1 PXDC1 CRABP1 JMJD6 ARTN UGDH AZU1 YTHDF1 TUFT1 FST CCND3 MBL2 TNIP1 KCNJ16
LIF ALAS1 SMYD3 SCGB1D2 DPP4 FUT1 CLCN4 TIMP2 CDH11 CYP27B1 EPS8L2 GEM CEMIP RAP1GAP2 ISG15 METRN SNX7 ABCC3 PDGFRL CYP1B1 DIP2A LPAR1 FHL2 TIMP3 PHLDA3
IRAG2 FADS3 SLC36A1 NUDT9 PRSS3 HAUS2 GNG11 CRCT1 FGF1 KLF6 SCPEP1 IRS1 ACAA2 GGT1 PLEKHF1 PODNL1 TRIO RGS16 MFAP5 CLIC3 POLR1B HMOX1 DCN ENAH NPIPB3
CDR2L ADIPOQ ZNF721 MT1E HOMER3 SLC38A2 CTSE FILIP1L MAMLD1 NVL PLA2G4C CD79B E2F2 IFIT1 KLK5 CIDEC GARS1 SYNM PDLIM5 UBB GSDME LGALS3BP NAV3 LARP6 LAMB1
SMAD7 SYNE3 MYL11 IFRD1 TAGLN PFKFB3 VPS4B SHB JMJD1C EPS8L1 INPP4B DMTF1 ATP10A AHNAK2 NOL3 VEGFA GBA1LP SOX10 MYO6 LAT2 SLC2A6 MAP1LC3B SH3TC1 CDV3

Gene set: ALDH5A1
aldehyde dehydrogenase 5 family, member A1. This protein belongs to the aldehyde dehydrogenase family of proteins. This gene encodes a mitochondrial NAD(+)-dependent succinic semialdehyde dehydrogenase. A deficiency of this enzyme, known as 4-hydroxybutyricaciduria, is a rare inborn error in the metabolism of the neurotransmitter 4-aminobutyric acid (GABA). In response to the defect, physiologic fluids from patients accumulate GHB, a compound with numerous neuromodulatory properties. Two transcript variants encoding distinct isoforms have been identified for this gene. [provided by RefSeq, Jul 2008] (NCBI Entrez Gene Database, 7915)
Link: https://ncbi.nlm.nih.gov/gene/7915
